Gene set: CRCGN009_HEPG2_24H:J07
Species: Homo sapiens
Database: Harmonizome dataset Carcinogenome Chemical Perturbation Carcinogenicity Signatures
Description: dimpylate 20.91 um perturbation at 24 h in HEPG2 (Carcinogenome)
Set type: small molecule perturbation
Association: gene-small molecule perturbation associations by differential expression of gene following small molecule perturbation
Measurement: gene expression by L1000 assay

Increased expression (35):
- PNKP (polynucleotide kinase 3'-phosphatase)
- NOTCH1 (notch receptor 1)
- LCN2 (lipocalin 2)
- AMDHD2 (amidohydrolase domain containing 2)
- DYNLT3 (dynein light chain Tctex-type 3)
- NR3C1 (nuclear receptor subfamily 3 group C member 1)
- P4HTM (prolyl 4-hydroxylase, transmembrane)
- VAV3 (vav guanine nucleotide exchange factor 3)
- ATP11B (ATPase phospholipid transporting 11B (putative))
- KDM5A (lysine demethylase 5A)
- MAP7 (microtubule associated protein 7)
- LPAR2 (lysophosphatidic acid receptor 2)
- PPARG (peroxisome proliferator activated receptor gamma)
- DIPK1A (divergent protein kinase domain 1A)
- RRS1 (regulator of ribosome synthesis 1)
- JADE2 (jade family PHD finger 2)
- PTOV1 (PTOV1 extended AT-hook containing adaptor protein)
- GPER1 (G protein-coupled estrogen receptor 1)
- CNPY3 (canopy FGF signaling regulator 3)
- GARRE1 (granule associated Rac and RHOG effector 1)
- SLC35A3 (solute carrier family 35 member A3)
- RAB11FIP1 (RAB11 family interacting protein 1)
- TBP (TATA-box binding protein)
- IKBKE (inhibitor of nuclear factor kappa B kinase subunit epsilon)
- DRAP1 (DR1 associated protein 1)
- SQOR (sulfide quinone oxidoreductase)
- PLPP3 (phospholipid phosphatase 3)
- TSEN34 (tRNA splicing endonuclease subunit 34)
- ATAD2B (ATPase family AAA domain containing 2B)
- RPL39L (ribosomal protein L39 like)
- ZFP36 (ZFP36 zinc finger CCCH-type)
- VAT1 (vesicle amine transport 1)
- UBQLN2 (ubiquilin 2)
- ACSL1 (acyl-CoA synthetase long chain family member 1)
- SLURP1 (secreted LY6/PLAUR domain containing 1)

Decreased expression (32):
- HERPUD1 (homocysteine inducible ER protein with ubiquitin like domain 1)
- CCNB2 (cyclin B2)
- CASP7 (caspase 7)
- NISCH (nischarin)
- SLC7A5 (solute carrier family 7 member 5)
- HACD3 (3-hydroxyacyl-CoA dehydratase 3)
- IARS2 (isoleucyl-tRNA synthetase 2, mitochondrial)
- YTHDF1 (YTH N6-methyladenosine RNA binding protein F1)
- OXA1L (OXA1L mitochondrial inner membrane insertase)
- TES (testin LIM domain protein)
- PRPF4 (pre-mRNA splicing tri-snRNP complex factor PRPF4)
- RFC2 (replication factor C subunit 2)
- SLC35F2 (solute carrier family 35 member F2)
- CCNB1 (cyclin B1)
- HMGCS1 (3-hydroxy-3-methylglutaryl-CoA synthase 1)
- CDC20 (cell division cycle 20)
- PLEKHJ1 (pleckstrin homology domain containing J1)
- GOLT1B (golgi transport 1B)
- PECR (peroxisomal trans-2-enoyl-CoA reductase)
- CD320 (CD320 molecule)
- ST6GALNAC2 (ST6 N-acetylgalactosaminide alpha-2,6-sialyltransferase 2)
- LSM5 (LSM5 homolog, U6 small nuclear RNA and mRNA degradation associated)
- GNAS (GNAS complex locus)
- RPS4Y1 (ribosomal protein S4 Y-linked 1)
- MMP13 (matrix metallopeptidase 13)
- LSM6 (LSM6 homolog, U6 small nuclear RNA and mRNA degradation associated)
- ZMIZ1 (zinc finger MIZ-type containing 1)
- CBX3 (chromobox 3)
- DNMT1 (DNA methyltransferase 1)
- ARFGAP1 (ARF GTPase activating protein 1)
- EIF5 (eukaryotic translation initiation factor 5)
- DNTTIP2 (deoxynucleotidyltransferase terminal interacting protein 2)
